Organism: Homo sapiens
Source: Harmonizome dataset Tahoe Therapeutics Tahoe 100M Perturbation Atlas
Set type: drug perturbation
Association: gene-drug perturbation associations by differential expression of gene following drug perturbation
Measurement: gene expression by RNA-seq

Increased expression (100):
- EXT1 (exostosin glycosyltransferase 1)
- ERRFI1 (ERBB receptor feedback inhibitor 1)
- RPS3 (ribosomal protein S3)
- NEDD4L (NEDD4 like E3 ubiquitin protein ligase)
- RPS12 (ribosomal protein S12)
- SMURF2 (SMAD specific E3 ubiquitin protein ligase 2)
- RPL23 (ribosomal protein L23)
- TPT1 (tumor protein, translationally-controlled 1)
- SAMD4A (sterile alpha motif domain containing 4A)
- SDCCAG8 (SHH signaling and ciliogenesis regulator SDCCAG8)
- RPS4X (ribosomal protein S4 X-linked)
- RPL37A (ribosomal protein L37a)
- INTS6 (integrator complex subunit 6)
- RPS17 (ribosomal protein S17)
- HMGA2 (high mobility group AT-hook 2)
- SAMD3 (sterile alpha motif domain containing 3)
- MARCHF4 (membrane associated ring-CH-type finger 4)
- ASPH (aspartate beta-hydroxylase)
- ADAM19 (ADAM metallopeptidase domain 19)
- ABL2 (ABL proto-oncogene 2, non-receptor tyrosine kinase)
- MAP4K4 (mitogen-activated protein kinase kinase kinase kinase 4)
- ZSWIM6 (zinc finger SWIM-type containing 6)
- NABP1 (nucleic acid binding protein 1)
- MICAL2 (microtubule associated monooxygenase, calponin and LIM domain containing 2)
- NFAT5 (nuclear factor of activated T cells 5)
- NTM (neurotrimin)
- PTPRG (protein tyrosine phosphatase receptor type G)
- MYO10 (myosin X)
- RPL26 (ribosomal protein L26)
- FLNB (filamin B)
- RPS8 (ribosomal protein S8)
- RPS2 (ribosomal protein S2)
- AEBP2 (AE binding protein 2)
- LPP (LIM domain containing preferred translocation partner in lipoma)
- DOCK4 (dedicator of cytokinesis 4)
- RACK1 (receptor for activated C kinase 1)
- KPNA4 (karyopherin subunit alpha 4)
- TRIO (trio Rho guanine nucleotide exchange factor)
- RPL12 (ribosomal protein L12)
- NAV3 (neuron navigator 3)
- ACTN1 (actinin alpha 1)
- HSPA8 (heat shock protein family A (Hsp70) member 8)
- TFPI (tissue factor pathway inhibitor)
- DDAH1 (dimethylarginine dimethylaminohydrolase 1)
- SIPA1L1 (signal induced proliferation associated 1 like 1)
- DCBLD2 (discoidin, CUB and LCCL domain containing 2)
- RPL9 (ribosomal protein L9)
- MT2A (metallothionein 2A)
- KISS1 (KiSS-1 metastasis suppressor)
- IMMP2L (inner mitochondrial membrane peptidase subunit 2)
- HIVEP2 (HIVEP zinc finger 2)
- PITPNC1 (phosphatidylinositol transfer protein cytoplasmic 1)
- ASAP1 (ArfGAP with SH3 domain, ankyrin repeat and PH domain 1)
- CD44 (CD44 molecule (IN blood group))
- TXNIP (thioredoxin interacting protein)
- BPTF (bromodomain PHD finger transcription factor)
- SLC38A2 (solute carrier family 38 member 2)
- PTPRK (protein tyrosine phosphatase receptor type K)
- PALM2AKAP2 (PALM2 and AKAP2 fusion)
- KIAA1549L (KIAA1549 like)
- NACA (nascent polypeptide associated complex subunit alpha)
- RABGAP1L (RAB GTPase activating protein 1 like)
- FLNA (filamin A)
- SATB2 (SATB homeobox 2)
- RPL31 (ribosomal protein L31)
- ANKRD28 (ankyrin repeat domain 28)
- WNT2B (Wnt family member 2B)
- HDAC9 (histone deacetylase 9)
- MCL1 (MCL1 apoptosis regulator, BCL2 family member)
- CD59 (CD59 molecule (CD59 blood group))
- USP34 (ubiquitin specific peptidase 34)
- RFX3 (regulatory factor X3)
- RPL36 (ribosomal protein L36)
- BCAR3 (BCAR3 adaptor protein, NSP family member)
- TM4SF1 (transmembrane 4 L six family member 1)
- EFNB2 (ephrin B2)
- ITGA2 (integrin subunit alpha 2)
- ADAM32 (ADAM metallopeptidase domain 32)
- MBNL1 (muscleblind like splicing regulator 1)
- RPL18 (ribosomal protein L18)
- RPS11 (ribosomal protein S11)
- RPS29 (ribosomal protein S29)
- STK4 (serine/threonine kinase 4)
- MAML2 (mastermind like transcriptional coactivator 2)
- NLK (nemo like kinase)
- RPL17-C18orf32 (RPL17-C18orf32 readthrough)
- LAMC1 (laminin subunit gamma 1)
- CSNK1A1 (casein kinase 1 alpha 1)
- STAT3 (signal transducer and activator of transcription 3)
- COMMD10 (COMM domain containing 10)
- ITGA6 (integrin subunit alpha 6)
- YWHAG (tyrosine 3-monooxygenase/tryptophan 5-monooxygenase activation protein gamma)
- TRAPPC9 (trafficking protein particle complex subunit 9)
- APP (amyloid beta precursor protein)
- CRIM1 (cysteine rich transmembrane BMP regulator 1)
- RPL27 (ribosomal protein L27)
- GPHN (gephyrin)
- HNRNPA2B1 (heterogeneous nuclear ribonucleoprotein A2/B1)
- ZBTB38 (zinc finger and BTB domain containing 38)
- RB1 (RB transcriptional corepressor 1)

Decreased expression (100):
- DTNA (dystrobrevin alpha)
- HSP90B1 (heat shock protein 90 beta family member 1)
- MMP12 (matrix metallopeptidase 12)
- GAPDH (glyceraldehyde-3-phosphate dehydrogenase)
- VIM (vimentin)
- LSAMP (limbic system associated membrane protein)
- ERO1A (endoplasmic reticulum oxidoreductase 1 alpha)
- CD109 (CD109 molecule)
- SLC8A1 (solute carrier family 8 member A1)
- GPC6 (glypican 6)
- PHACTR1 (phosphatase and actin regulator 1)
- ADAM9 (ADAM metallopeptidase domain 9)
- P4HA1 (prolyl 4-hydroxylase subunit alpha 1)
- EPB41L2 (erythrocyte membrane protein band 4.1 like 2)
- ANXA2 (annexin A2)
- LOC112694756 (uncharaterized LOC112694756)
- FTL (ferritin light chain)
- PABPC1 (poly(A) binding protein cytoplasmic 1)
- WDR45B (WD repeat domain 45B)
- PTMA (prothymosin alpha)
- CNOT2 (CCR4-NOT transcription complex subunit 2)
- BTG1 (BTG anti-proliferation factor 1)
- POTEF (POTE ankyrin domain family member F)
- CDH13 (cadherin 13)
- HSPA5 (heat shock protein family A (Hsp70) member 5)
- SERPINE1 (serpin family E member 1)
- HSP90AA1 (heat shock protein 90 alpha family class A member 1)
- PKM (pyruvate kinase M1/2)
- TPM4 (tropomyosin 4)
- RPS6 (ribosomal protein S6)
- VDAC1 (voltage dependent anion channel 1)
- RBMS3 (RNA binding motif single stranded interacting protein 3)
- GOLGA4 (golgin A4)
- RBPJ (recombination signal binding protein for immunoglobulin kappa J region)
- KPNB1 (karyopherin subunit beta 1)
- LMAN1 (lectin, mannose binding 1)
- P4HB (prolyl 4-hydroxylase subunit beta)
- PGK1 (phosphoglycerate kinase 1)
- ACTG1 (actin gamma 1)
- EFNA5 (ephrin A5)
- MDM2 (MDM2 proto-oncogene)
- PBX3 (PBX homeobox 3)
- PDIA3 (protein disulfide isomerase family A member 3)
- UBR5 (ubiquitin protein ligase E3 component n-recognin 5)
- ARID2 (AT-rich interaction domain 2)
- LRRFIP1 (LRR binding FLII interacting protein 1)
- FGFR1 (fibroblast growth factor receptor 1)
- HILPDA (hypoxia inducible lipid droplet associated)
- FOSL1 (FOS like 1, AP-1 transcription factor subunit)
- POLR2A (RNA polymerase II subunit A)
- RPL35A (ribosomal protein L35a)
- CALM1 (calmodulin 1)
- RTN4 (reticulon 4)
- KDM3A (lysine demethylase 3A)
- FN1 (fibronectin 1)
- CTSB (cathepsin B)
- LIMS1 (LIM zinc finger domain containing 1)
- HNRNPA1 (heterogeneous nuclear ribonucleoprotein A1)
- TAC4 (tachykinin precursor 4)
- PNISR (PNN interacting serine and arginine rich protein)
- RAD21 (RAD21 cohesin complex component)
- CFAP251 (cilia and flagella associated protein 251)
- ZNF292 (zinc finger protein 292)
- SMAP1 (small ArfGAP 1)
- SEPTIN7 (septin 7)
- GNAS (GNAS complex locus)
- DDX17 (DEAD-box helicase 17)
- KMT2E (lysine methyltransferase 2E (inactive))
- RAB6A (RAB6A, member RAS oncogene family)
- UGCG (UDP-glucose ceramide glucosyltransferase)
- LIMCH1 (LIM and calponin homology domains 1)
- UBA6 (ubiquitin like modifier activating enzyme 6)
- PTBP3 (polypyrimidine tract binding protein 3)
- RPL13A (ribosomal protein L13a)
- REV3L (REV3 like, DNA directed polymerase zeta catalytic subunit)
- FNDC3B (fibronectin type III domain containing 3B)
- VEZT (vezatin, adherens junctions transmembrane protein)
- KTN1 (kinectin 1)
- TMEM263 (transmembrane protein 263)
- ARID4B (AT-rich interaction domain 4B)
- MSANTD3 (Myb/SANT DNA binding domain containing 3)
- ANP32B (acidic nuclear phosphoprotein 32 family member B)
- CAVIN1 (caveolae associated protein 1)
- CANX (calnexin)
- RPS20 (ribosomal protein S20)
- PDPK1 (3-phosphoinositide dependent protein kinase 1)
- RPLP0 (ribosomal protein lateral stalk subunit P0)
- MAPKAP1 (MAPK associated protein 1)
- NUP58 (nucleoporin 58)
- SETD5 (SET domain containing 5)
- PHLDA1 (pleckstrin homology like domain family A member 1)
- MARCKS (myristoylated alanine rich protein kinase C substrate)
- SF3B2 (splicing factor 3b subunit 2)
- INSIG2 (insulin induced gene 2)
- RNF145 (ring finger protein 145)
- NEDD4 (NEDD4 E3 ubiquitin protein ligase)
- USP3 (ubiquitin specific peptidase 3)
- SRRM2 (serine/arginine repetitive matrix 2)
- RB1CC1 (RB1 inducible coiled-coil 1)
- IFI16 (interferon gamma inducible protein 16)

Gene set: (R)-Verapamil (hydrochloride)_LOX-IMVI
(R)-Verapamil (hydrochloride) perturbation in LOX-IMVI cell line (Tahoe Therapeutics)
